C16ORF54
Homo sapiens, Enrichr library LINCS L1000 CRISPR KO Consensus Sigs

Set type: genes differentially expressed after knockdown, knockout, mutation or overexpression of the named gene
Resource: https://maayanlab.cloud/sigcom-lincs/#/Download

Up-regulated or higher (243):
SGK1, CST3, PYROXD1, PLEKHA5, MYBL1, MSX1, RHOBTB3, CXCL6, VAMP1, IL17RB, AMIGO2, CSPG5, GRIA2, TAF1D, IGF2BP3, RUFY3, SLC39A14, UGT2B4, SLC35G2, MT1HL1, HOMER1, SYCP2, PMP2, NCOA3, RNF128,
MAOB, ABAT, AXL, SCGB2A1, CD40, AADAC, ADO, KDSR, ENPP1, SMAD2, ALG13, CTTN, MMP1, PLIN2, DTNA, CRABP1, ANXA5, HNMT, CXCL8, ADAMTS5, MAGEB2, RET, CYP26B1, IRS2, KRT19,
MCL1, IFI6, SLC2A10, ANXA10, TM4SF4, EGR2, OSR2, BPIFA1, L1CAM, AGTR1, ABCG2, LRRN3, SPRED2, HTATIP2, KLHL41, HERPUD1, RUNX1, DNAJC12, STATH, CAPN6, CCDC88A, TFF1, DNAJC6, CCND1, PON2,
CTNNA2, MTF2, JAK1, IFI27, ANO1, FGFR1, AHNAK, HOXC6, TAC1, BMP7, SERPINA3, ENPP2, FADD, LUM, TFPI, MT1X, BAALC, RAB29, SCAF4, FAM13B, TMEM45A, GABRP, DLK1, ADGRG2, EDN3,
DNAJA3, WASHC4, C3, DKK1, SLC6A14, EFNA1, BBX, AKAP12, TF, PCSK1, HSPA1A, SLC24A3, SCGB2A2, IFI44, MT1F, ESF1, TIMP1, MT1M, CXCL5, PAWR, NXT2, GPR137B, IFIT2, LAMA2, RAMP1,
NOTCH2NLA, SCGB1D2, EEF1A2, PDZD2, ZNF281, NSUN6, MAGEA1, GC, NTRK2, ISG20, HLA-B, KRT17, SELENOP, MTTP, KRT5, FBXO11, TCIM, ARMCX6, GSTA1, PDK4, MT1E, ISG15, CCT4, ANXA6, NFATC3,
MT1G, TXLNA, IFIT1, EGFL6, GOLGA8A, COL15A1, SFN, SLC30A10, PCK1, PRKACB, SP110, CHEK2, MAP1LC3B, DRC9, RGS13, PBX1, ABCB1, MAGED2, ENPEP, GREB1, HSD17B2, SYNGR3, ETNK1, MEOX2, CYP2C8,
TRIM14, TCN1, LIMS1, ALDH1A1, PEG3, BCAS1, RYR1, ACTA1, MYBPC1, NKX2-2, ZNF107, TMEM204, CPS1, MT2A, SLC27A2, IL32, CXCL13, CRP, OAS1, LEPROT, ABCA8, ADH1B, PAPSS2, HOPX, IKBKE,
C1S, OXTR, IMPA1, GAL, DKK2, TIMM22, EGR4, DIO2, RBP1, S100A10, SERPINB9, MT1H, IFIT3, HERC6, COPS7A, CAV2, GRAMD2B, RAB11FIP1, PENK, CD83, CXCL2, SOWAHC, HAL, MX1, AOX1,
CA2, PRSS21, GCH1, TENT5A, TFF3, LGALS1, FBLN5, HSPA8, DCLK1, ZC3HAV1, VPS35, GOLGA8H, MOCOS, MRPS30, MAP3K7CL, ADH1C, NNMT, LMO2

Down-regulated or lower (246):
CD9, CD48, IGFBP6, NR2F1, TRAPPC6A, AGAP1, AEBP1, DHCR24, NDRG1, CELSR1, LDOC1, DIPK1A, CDC42EP3, ITGAM, BCAM, CLEC7A, ABCC4, CXADR, ARID1A, LCP2, TNK2, TACSTD2, HTRA1, NREP, TGM2,
CD320, CHIC2, PTK2B, NEBL, PRUNE2, TGFB1, EVI2A, LAPTM5, OLFM4, PDZRN3, SDC1, PIK3CA, MBTPS1, SSBP2, BGN, ST6GAL1, CHI3L1, ZBTB18, FCN1, LAMP3, CYBB, PCP4, SPEN, P2RY13, PBX3,
SVIL, LPAR6, RNF43, ARHGEF10L, MGAM, ALOX5, FAM193B, MPC2, IDH2, ERBB3, TSPAN7, TPSAB1, STRN4, GUCY1B1, EPHB6, ZNF274, MMD, YWHAE, NOX1, FADS2, NOTCH1, FRMD4B, PDGFRA, TLR4, CHST2,
CRISP3, TGM1, JAG1, SLC14A1, FCGR2B, LILRB2, S100A9, PTP4A3, LTF, ZDHHC6, SC5D, CD177, HMGCR, LST1, ZMIZ1, AOC1, CEP70, IFNAR1, TYMS, HPN, CABIN1, NUSAP1, XYLT1, TPSB2, IMPA2,
PFKL, DDN, SIRT3, RNPEPL1, SRC, RCBTB2, SUMO3, MAL, KYNU, TMEM158, TRPV2, MDFIC, HNRNPA2B1, ENC1, COPS7B, NPY, CNPY3, TARP, G6PD, PTGS2, HS2ST1, ALDH2, NPRL2, PPP1R3C, DVL3,
CTSZ, AUTS2, ZFP36L1, PPL, SMYD3, ATP7A, SMS, HIP1, SERINC5, ELN, BRD1, IL2RG, PIP5K1C, EHD2, S100A8, MAZ, BAMBI, DPYSL2, EREG, CLDN3, KIAA0930, BCL7A, EFEMP1, SUN1, BIN2,
IPO13, CFI, PLA2G4A, SYNPO, LGALS2, BAHCC1, CA12, BAX, PLBD1, NARF, GJA1, SHB, NCF4, PECR, ZNF580, PLCXD1, FBLN1, TPM4, EFNB2, CXCL9, LEF1, MYB, FGFR3, ITGA8, RPS4Y1,
GUCY1A1, PRPF8, BUB1B, CYFIP2, NID2, NUDT9, NCOR1, ENG, FZD5, BCKDHA, CASP1, IL7R, KLK3, CD300A, AIF1, GPR35, DPEP1, B3GNT2, PIEZO1, KDM5D, FBXW2, PRRC2A, EIF1AY, PLXNB2, FLRT3,
CD200, BMP4, RIPK4, TMEM164, PLXNC1, RNF144A, HPCAL1, MMP12, LTBP1, S100A12, JCHAIN, MZB1, ALDH3A2, SCNN1A, CDH1, DDX3Y, PGGHG, FASN, CPSF4, FCGR2C, FCER1G, ID4, XPO7, FOXA2, FAIM,
P3H2, ARL4C, LCN2, CTNND1, EPHX1, FCGR3B, PXN, NOTCH3, IGLL1, SPOCK2, CTSD, CCNF, SREBF2, LSP1, DHFR, MNDA, TLN1, KDM7A, CAMP, CSGALNACT1, CBS
